Organism: Homo sapiens
Source: Harmonizome dataset Tahoe Therapeutics Tahoe 100M Perturbation Atlas
Set type: drug perturbation
Association: gene-drug perturbation associations by differential expression of gene following drug perturbation
Measurement: gene expression by RNA-seq

Increased expression (100):
HSP90AB1, SLC2A3, KTN1, ERRFI1, TFPI2, NPM1, RPS3, HSPA8, YBX3, KPNA4, HNRNPA2B1, TPM3, BRD2, HSP90AA1, YBX1, PCBP2, HSPD1, UBC, TPI1, PABPC1, RTN4, MYH9, RPS12, CAPZA1, MSN,
OGA, EEF1G, TXNRD1, RPS6, TAX1BP1, PNN, PPP3CA, PPME1, RPS8, EEF1A1, RPS2, TAPBP, PSMA7, RPL37, TOP2B, RB1CC1, SET, KIF5B, RPL37A, RACK1, RPL26, BNIP3L, APLP2, EIF3A, TLN1,
BNIP3, MYL6, PSMA5, EIF4A2, IPO7, MARCHF4, RPS27, MKI67, HIVEP2, HSPA4, CNBP, PDIA6, LDHB, RSRC2, AKAP9, DNAJC5, RPL12, RPS17, RPS19, RECQL, SPAG9, PPP1R15A, H1-0, ARRDC3, DLGAP5,
PHIP, PER1, HNRNPU, SRRM1, PSME4, RPS4X, GPRC5A, HSPH1, VMP1, POLR2A, EZR, HNRNPA1, HADHA, HSPA9, CHD1, TM4SF1, NAMPT, CORO1C, TOP2A, NCKAP1, SUPT6H, NUMA1, PTMA, GOLGA4, PRPF40A

Decreased expression (100):
THSD4, ITPR2, IMMP2L, RAD51B, MTHFD1L, TANC2, HMGA2, EXOC4, OSMR, TAS2R14, PDE4D, NCOA7, RIMS2, KCNMA1, NF1, ZBTB20, IGF1R, SHANK2, GRAMD1B, AFF3, EGFR, KCNQ5, FNDC3B, PHLDB2, RNF213,
DENND5B, ATXN1, USP34, GNB1, EML4, AHNAK, CUX1, CSGALNACT1, PARP14, RYR3, PDE10A, RABGAP1L, SENP6, ASAP1, ZCCHC7, LRPPRC, ATG7, SMAD3, EHBP1, CACNA2D1, PRH1, VCL, ERC1, BABAM2, TBC1D5,
EIF4G3, AGAP1, PNPT1, PITPNC1, WWOX, NABP1, ETV6, SUPT3H, VIM, MACF1, ERO1A, HSP90B1, SMYD3, PRKDC, FMNL2, BICD1, ZFAND3, R3HDM2, FAF1, EIF2AK2, SSH2, PYGL, TRIO, BPTF, TRMT11,
NHS, DNAH14, PHF14, BRAF, ARB2A, ATRX, PTPRN2, CAMKMT, CLIP1, RSF1, ZNFX1, ZNF609, CDK17, CDKAL1, TPM4, TTC28, PHF20, FCHSD2, DENND1A, ACTR2, TMSB10, CMSS1, SBF2, PTPN12, SPIDR

Gene set: Ixazomib citrate_NCI-H23
Ixazomib citrate perturbation in NCI-H23 cell line (Tahoe Therapeutics)
